CPC006 T3M10 6H-BRD-K17140735-11.1
Homo sapiens, Enrichr library LINCS L1000 Chem Pert

Set type: genes differentially expressed after treatment with a drug or compound
Resource: https://clue.io/

Up-regulated or higher (102):
- ABI2 (abl interactor 2)
- ABR (ABR activator of RhoGEF and GTPase)
- ADH5 (alcohol dehydrogenase 5 (class III), chi polypeptide)
- AK2 (adenylate kinase 2)
- ALDH3B1 (aldehyde dehydrogenase 3 family member B1)
- AP1M2 (adaptor related protein complex 1 subunit mu 2)
- AP3S2 (adaptor related protein complex 3 subunit sigma 2)
- APOE (apolipoprotein E)
- AQP1 (aquaporin 1 (Colton blood group))
- ARHGAP33 (Rho GTPase activating protein 33)
- ARHGAP35 (Rho GTPase activating protein 35)
- ARHGEF15 (Rho guanine nucleotide exchange factor 15)
- ASXL2 (ASXL transcriptional regulator 2)
- ATP2C1 (ATPase secretory pathway Ca2+ transporting 1)
- ATP5F1D (ATP synthase F1 subunit delta)
- ATXN10 (ataxin 10)
- AURKA (aurora kinase A)
- BARX1 (BARX homeobox 1)
- C5 (complement C5)
- CA14 (carbonic anhydrase 14)
- CACNA1D (calcium voltage-gated channel subunit alpha1 D)
- CACNA1G (calcium voltage-gated channel subunit alpha1 G)
- CACNA1H (calcium voltage-gated channel subunit alpha1 H)
- CAPZA2 (capping actin protein of muscle Z-line subunit alpha 2)
- CARMIL1 (capping protein regulator and myosin 1 linker 1)
- CCHCR1 (coiled-coil alpha-helical rod protein 1)
- CD44 (CD44 molecule (IN blood group))
- CEP83 (centrosomal protein 83)
- CETN1 (centrin 1)
- CHD1L (chromodomain helicase DNA binding protein 1 like)
- CMC2 (C-X9-C motif containing 2)
- CNDP2 (carnosine dipeptidase 2)
- COPS7A (COP9 signalosome subunit 7A)
- CPSF7 (cleavage and polyadenylation specific factor 7)
- CRELD2 (CRELD disulfide isomerase 2)
- CTRB2 (chymotrypsinogen B2)
- DHRS7 (dehydrogenase/reductase 7)
- DICER1 (dicer 1, ribonuclease III)
- DNAI2 (dynein axonemal intermediate chain 2)
- DPT (dermatopontin)
- DPY19L1 (dpy-19 like C-mannosyltransferase 1)
- DTNA (dystrobrevin alpha)
- E2F2 (E2F transcription factor 2)
- EDA (ectodysplasin A)
- EHD1 (EH domain containing 1)
- EIF1AY (eukaryotic translation initiation factor 1A Y-linked)
- EMC7 (ER membrane protein complex subunit 7)
- EN1 (engrailed homeobox 1)
- EPS8L1 (EPS8 signaling adaptor L1)
- FBXL12 (F-box and leucine rich repeat protein 12)
- GINS3 (GINS complex subunit 3)
- GLO1 (glyoxalase I)
- GMFB (glia maturation factor beta)
- GNA11 (G protein subunit alpha 11)
- GNS (glucosamine (N-acetyl)-6-sulfatase)
- GPR22 (G protein-coupled receptor 22)
- GRN (granulin precursor)
- H3C12 (H3 clustered histone 12)
- HAVCR1 (hepatitis A virus cellular receptor 1)
- HEBP1 (heme binding protein 1)
- HEMK1 (HemK methyltransferase 1, mitochondrial release factors N(5)-glutamine)
- HLTF (helicase like transcription factor)
- HNF4G (hepatocyte nuclear factor 4 gamma)
- HTR5A (5-hydroxytryptamine receptor 5A)
- IGHM (immunoglobulin heavy constant mu)
- KERA (keratocan)
- KNL1 (kinetochore scaffold 1)
- LAMB4 (laminin subunit beta 4)
- LAP3 (leucine aminopeptidase 3)
- MAGI1 (membrane associated guanylate kinase, WW and PDZ domain containing 1)
- NABP1 (nucleic acid binding protein 1)
- NFKBIA (NFKB inhibitor alpha)
- NOS3 (nitric oxide synthase 3)
- NPC1 (NPC intracellular cholesterol transporter 1)
- NQO2 (N-ribosyldihydronicotinamide:quinone dehydrogenase 2)
- NR0B1 (nuclear receptor subfamily 0 group B member 1)
- NRXN2 (neurexin 2)
- NTRK2 (neurotrophic receptor tyrosine kinase 2)
- NUDT21 (nudix hydrolase 21)
- OPRM1 (opioid receptor mu 1)
- PHKB (phosphorylase kinase regulatory subunit beta)
- PLCE1 (phospholipase C epsilon 1)
- PPP1CA (protein phosphatase 1 catalytic subunit alpha)
- PPP1R14B (protein phosphatase 1 regulatory inhibitor subunit 14B)
- PTK2B (protein tyrosine kinase 2 beta)
- RASGRP2 (RAS guanyl releasing protein 2)
- RETSAT (retinol saturase)
- RFX5 (regulatory factor X5)
- ROBO3 (roundabout guidance receptor 3)
- SESN1 (sestrin 1)
- SLC26A1 (solute carrier family 26 member 1)
- SYK (spleen associated tyrosine kinase)
- TBC1D1 (TBC1 domain family member 1)
- TGFB2 (transforming growth factor beta 2)
- TMT1A (thiol methyltransferase 1A)
- TRAPPC3 (trafficking protein particle complex subunit 3)
- UBE2C (ubiquitin conjugating enzyme E2 C)
- VAV3 (vav guanine nucleotide exchange factor 3)
- WFDC8 (WAP four-disulfide core domain 8)
- ZNF10 (zinc finger protein 10)
- ZNF512B (zinc finger protein 512B)
- ZNF589 (zinc finger protein 589)

Down-regulated or lower (47):
ACOT7, ADAM3A, ADAMTS9, AKR1C1, ANKRD2, ARHGAP25, ARTN, ASB1, ASMT, ASS1, ATP5MG, ATP9A, AURKA, B4GALT1, BAIAP3, BMP7, BNIP3L, CCR3, CD4, CD55, CDC42, COL6A2, COPE, CXCR3, DEGS1,
DHRS7B, DRAM1, EGFR, ERG, FAM234B, FGA, GABRR2, GMNN, JMJD6, KDR, LINC01565, MAPKAPK2, NGRN, PGRMC1, PIGB, PPP2R3C, PTPN21, PXDC1, STAT5B, SUGCT, TMEM258, VIPAS39
